LJP006 HME1 24H-QL-X-138-10
Homo sapiens, Enrichr library LINCS L1000 Chem Pert

Set type: genes differentially expressed after treatment with a drug or compound
Resource: https://clue.io/

Up-regulated or higher (189):
ABHD4, ADA2, AKAP8L, AKR1C2, AKR1C3, AMDHD2, ANKRD10, ANKRD12, AOPEP, ARID4B, ARL8B, ATF3, ATF4, ATP6V1A, ATP6V1D, AVPI1, BEX1, BIRC2, BRD2, BRD8, BTG1, C2, CBLB, CCL18, CD55,
CDC25B, CDKN1B, CDKN2A, CDKN2C, CEP76, CHI3L1, CHKA, CHMP1B, CKS2, CLEC11A, CLEC2B, CLGN, CLK4, CLN3, COMP, COPS2, CPS1, CRISP3, CTSA, CYP1A1, CYP1B1, DACT1, DDIT3, DLX2, DNAJB2,
DUSP4, EFNA1, EIF1B, EMC3, ENOSF1, EPHX1, FMOD, FNBP4, FOXO4, FXYD2, GABARAP, GABARAPL1, GADD45B, GCH1, GDF15, GEM, GNPDA1, GPNMB, GRN, GTF2H1, H1-0, H1-2, H2AC11, H2AC25, H2AC6,
H2BC12, H2BC5, H4C8, HBP1, HDAC5, HINFP, HLA-DQA1, HLA-DQB1, HMGCL, HMOX1, HSPBAP1, IFI30, IFIH1, IFRD1, IRS2, ISG20, KDM5A, KDM5B, KHDRBS1, KIF1B, KLF10, KLF5, KLHL21, KLHL24, KYNU,
LETMD1, LGALS3, LOC100499177, MAFB, MRFAP1L1, MXI1, N4BP2L1, NEAT1, NEFL, NEU1, NPC1, NR1D2, NR4A3, NUPR1, OSER1, PAN2, PAX6, PEG3, PELI2, PHF3, PPM1D, PPP1R15A, PPP2R3C, PSMG2, PSPC1,
PTBP2, PTPN2, PUM1, RASGRP1, RBBP6, RBKS, RBM34, RBM47, RETREG2, RIOK3, RLF, RNF114, RNMT, RRAGC, RRAGD, RSRP1, S100P, SAT1, SCGB2A2, SERPINF1, SH2D1A, SIK3, SIRT1, SLC16A6, SLC25A38,
SLC7A8, SMIM7, SNHG32, SOD2, SQSTM1, SRSF11, SRSF7, SULT1A1, TBC1D15, TCN1, TENT5A, TGIF1, TLR4, TMEM87A, TOGARAM1, TPP1, TPSAB1, TRD, TRDV3, TSC22D3, TSPAN7, TTC17, TUFT1, TUT7, TXNRD1,
UBAP1, UBE2B, UGDH, UPF3B, VAPA, VAT1, WASHC4, WIPF2, YTHDC1, ZC3H11A, ZCCHC14, ZCCHC8, ZNF165, ZNF451

Down-regulated or lower (149):
DKK1, B3GNT1, TPM4, CKB, STK39, MAP4K4, TPM1, MCM4, CAV1, CPM, ELK3, TGFB1, NME4, AKT1, LAPTM4B, ADAM9, ITGA6, WWTR1, MICALL1, SERPINE1, HSPA8, CYP4B1, ADARB1, DPYSL2, RBMS1,
DKK3, CKAP4, STEAP1, ANOS1, FILIP1L, MAOB, ENO1, ATP1B1, COL4A5, GPD1L, ITGA4, FSTL1, DDIT4, SELENOT, TSPAN3, HPGD, MCM5, PIK3R1, SRI, CAV2, SYNM, IL1B, GLIPR1, HNRNPAB, NES,
THBS1, HOPX, EIF4EBP1, IL1A, HMGA2, SMC1A, ADGRG6, CCT2, MPZL2, RAB38, RANBP1, TFDP1, TSPAN13, FABP4, FAM3C, CYTL1, PGK1, ASNS, AUTS2, TUBB, ICMT, CFH, MAT2A, DOCK4, NXN,
ARHGDIB, DLC1, PXDN, TNC, DBN1, SYNCRIP, ELAVL1, SEPTIN2, COG5, FHL1, DUSP6, FN1, SRGN, LYPLA1, FABP5, BNIP3, ANXA3, CNN3, AKAP12, PON3, AMIGO2, STC1, GJA1, FEZ1, PLOD2,
CLIC4, MXRA7, PRSS23, PLAT, RGS1, MCAM, MYH10, CHST15, TPM2, NDUFB2, HS3ST1, PDE4B, TGFBR2, PGM1, NT5DC2, FKBP4, TMX1, PSAT1, UNG, PON2, GLUD1, G0S2, ARPC1B, PSMG1, CCND2,
IARS1, SPARC, HSPD1, PDE8B, TMSB15A, SPRY4, UXS1, ELOVL6, PDIA4, MYCBP, FASN, LAMB1, RRM2, PUS7, NCK2, PTGS2, LAPTM5, PHLDA1, NME1, ATXN10, SEMA3C, FGFR3, RAC2, LDHB
